Organism: Mus musculus (genes given as human orthologs)
Source: ChEA3 benchmark signatures
Content: genes that go down after a single transcription factor is knocked out, knocked down or overexpressed (GEO study)

Genes (251):
MYF6, RPL17, TNNC2, CLDN22, LMOD3, RPS2, TPM1, RTN4, HCAR2, ASB11, CST3, TMEM38A, MDH1, SMTNL1, SELENOK, TXNDC17, NDUFB8, CALM2, PHKG1, RPL26, MLF1, FMOD, NDUFS1, RPS23, VDAC1,
PTP4A2, COQ2, IHH, TMEM65, JTB, DNAJA2, SMAD4, GHITM, UBE2S, IGFBP5, ODC1, DDIT4L, LAMTOR1, RPL4, RPL32, SPCS1, NDUFS6, NEDD8, AEBP1, RPS16, GPX4, MYLK2, LDHB, RPL23, TIMM23,
TRIM54, GOT1, COPS9, LPL, DCAF11, JPH2, CCNG1, CRHR2, PPP3CA, ASB14, RPL3L, COPS7A, HRC, TXLNB, SELENBP1, GADD45A, ACTC1, SDHA, OGN, PFKM, BOLA3, VAPB, BOD1, SDHC, CSDE1,
PFN2, IDH3A, BTBD1, PLIN4, IL17F, ACAA2, CKMT2, FNDC5, LRRC20, MLXIPL, HJV, PGAM2, MPC1, ATP5MC3, DGCR8, ACYP2, IGHM, RPL5, PGK1, RPS29, CEBPZOS, MEF2B, MSS51, NDRG2, HINT1,
NIPSNAP2, HK2, ATP5MC2, CISD1, DBP, SRP14, PFKFB4, NEAT1, ACTN3, FABP3, GPD2, SRL, ME1, HADHB, BPGM, RPL36, ABRA, MID1IP1, MYLK4, EIF4A2, ANTKMT, EEF1B2, RPL8, CCZ1, CS,
RPL7A, KRTAP4-6, ARL6IP5, RHOQ, SGK1, RPS26, AQP1, TSC22D3, CYB5A, ACADVL, RPL18A, ATP2A1, PSAP, MTHFD2, PRXL2B, NDUFA5, ATP1B1, SARAF, OAZ1, SMIM20, APOBEC2, VLDLR, TMOD4, AKT2, GPX1,
THBS4, NMRK2, ADH5, CMBL, TNNT1, MYBPH, PRKAB2, AGL, SDHB, MACROD1, ACOT13, CHMP4B, SNRK, TNNI2, UQCRC2, COX7A2L, B3GALNT2, SQSTM1, IRS1, GPCPD1, CKM, NDUFA3, GREM2, PTTG1, IDH3G,
CHCHD1, GPD1, PKM, PIGQ, NUCLEOLIN, NDUFA1, RPL15, RPL28, COX4I1, COL22A1, SMIM22, PHYH, CYC1, COX7A1, RPS20, RSRP1, GADD45G, PRDX3, RHOBTB1, FTH1, XIRP2, DHRS7C, TSPAN4, ACO2, RPL9,
PADI2, LARS2, KCNC4, PPP1R3A, DCTN3, BRD7, UACA, COX6C, SCN1B, RPS27, DEPTOR, PSMC1, FXYD6, IDH3B, ECH1, KLHL21, S100A9, PARK7, GLRX3, AK1, ANAPC5, SUCLG1, TMOD1, GPX3, MYL1,
DRAP1, ATP5F1A, PDAP1, SUDS3, GYG1, LDHA, ACAT1, SUN2, VDAC3, PFKFB1, NDUFS5, ATP6V1D, POLR2G, LRTM1, SUCLA2, ATP5PF, AMPD1, PLPP7, PHLDA3, SLN, PINK1, MMADHC, NR1D2, PGM2, FKBP3,
EEF2

Experiment: SMAD4 KO MOUSE GSE49826 CREEDSID GENE 2401 DOWN
